Organism: Homo sapiens
Source: Harmonizome dataset Tahoe Therapeutics Tahoe 100M Perturbation Atlas
Set type: drug perturbation
Association: gene-drug perturbation associations by differential expression of gene following drug perturbation
Measurement: gene expression by RNA-seq

Increased expression (100):
- FTH1 (ferritin heavy chain 1)
- AKAP12 (A-kinase anchoring protein 12)
- IGFBP3 (insulin like growth factor binding protein 3)
- HMGA2 (high mobility group AT-hook 2)
- RPS6 (ribosomal protein S6)
- EFNA5 (ephrin A5)
- GLIS3 (GLIS family zinc finger 3)
- GAPDH (glyceraldehyde-3-phosphate dehydrogenase)
- BNIP3 (BCL2 interacting protein 3)
- PHLDA1 (pleckstrin homology like domain family A member 1)
- CDH13 (cadherin 13)
- EEF1A1 (eukaryotic translation elongation factor 1 alpha 1)
- STC1 (stanniocalcin 1)
- RPS2 (ribosomal protein S2)
- RND3 (Rho family GTPase 3)
- COL5A1 (collagen type V alpha 1 chain)
- MT2A (metallothionein 2A)
- IMMP2L (inner mitochondrial membrane peptidase subunit 2)
- AGAP1 (ArfGAP with GTPase domain, ankyrin repeat and PH domain 1)
- MLPH (melanophilin)
- ASPH (aspartate beta-hydroxylase)
- TIMP2 (TIMP metallopeptidase inhibitor 2)
- RPS12 (ribosomal protein S12)
- ITGA2 (integrin subunit alpha 2)
- KCNMA1 (potassium calcium-activated channel subfamily M alpha 1)
- HDAC9 (histone deacetylase 9)
- STC2 (stanniocalcin 2)
- TMEM132D (transmembrane protein 132D)
- SMAD3 (SMAD family member 3)
- EGR1 (early growth response 1)
- GPC6 (glypican 6)
- NDRG1 (N-myc downstream regulated 1)
- CALR (calreticulin)
- GRIN2A (glutamate ionotropic receptor NMDA type subunit 2A)
- AFF3 (ALF transcription elongation factor 3)
- ERRFI1 (ERBB receptor feedback inhibitor 1)
- MAGI2 (membrane associated guanylate kinase, WW and PDZ domain containing 2)
- TNFAIP3 (TNF alpha induced protein 3)
- ETS1 (ETS proto-oncogene 1, transcription factor)
- BRD2 (bromodomain containing 2)
- GADD45B (growth arrest and DNA damage inducible beta)
- DOCK5 (dedicator of cytokinesis 5)
- HLA-A (major histocompatibility complex, class I, A)
- OSBPL8 (oxysterol binding protein like 8)
- ARID1B (AT-rich interaction domain 1B)
- PPP1R15A (protein phosphatase 1 regulatory subunit 15A)
- NFE2L1 (NFE2 like bZIP transcription factor 1)
- EGFR (epidermal growth factor receptor)
- PTPN14 (protein tyrosine phosphatase non-receptor type 14)
- SOX4 (SRY-box transcription factor 4)
- SIPA1L1 (signal induced proliferation associated 1 like 1)
- MYO10 (myosin X)
- INHBA (inhibin subunit beta A)
- ITPR2 (inositol 1,4,5-trisphosphate receptor type 2)
- VEGFA (vascular endothelial growth factor A)
- PFKFB3 (6-phosphofructo-2-kinase/fructose-2,6-biphosphatase 3)
- ZBTB38 (zinc finger and BTB domain containing 38)
- RPS8 (ribosomal protein S8)
- SOX9 (SRY-box transcription factor 9)
- PITPNC1 (phosphatidylinositol transfer protein cytoplasmic 1)
- MACF1 (microtubule actin crosslinking factor 1)
- SAMD3 (sterile alpha motif domain containing 3)
- HIVEP2 (HIVEP zinc finger 2)
- HSP90B1 (heat shock protein 90 beta family member 1)
- RUNX1 (RUNX family transcription factor 1)
- LOX (lysyl oxidase)
- GOLGB1 (golgin B1)
- FOSB (FosB proto-oncogene, AP-1 transcription factor subunit)
- DHX40 (DEAH-box helicase 40)
- RPL10A (ribosomal protein L10a)
- RPS17 (ribosomal protein S17)
- NAV1 (neuron navigator 1)
- CUX1 (cut like homeobox 1)
- FBXL7 (F-box and leucine rich repeat protein 7)
- JARID2 (jumonji and AT-rich interaction domain containing 2)
- PCBP3 (poly(rC) binding protein 3)
- LOC102724023 (glutamine amidotransferase class 1 domain containing 3B)
- PTPRG (protein tyrosine phosphatase receptor type G)
- TMF1 (TATA element modulatory factor 1)
- TPM3 (tropomyosin 3)
- PALM2AKAP2 (PALM2 and AKAP2 fusion)
- LAMB1 (laminin subunit beta 1)
- RPL4 (ribosomal protein L4)
- DHFR (dihydrofolate reductase)
- INTS6 (integrator complex subunit 6)
- COL27A1 (collagen type XXVII alpha 1 chain)
- IRAK2 (interleukin 1 receptor associated kinase 2)
- WDR27 (WD repeat domain 27)
- LAMC1 (laminin subunit gamma 1)
- IL32 (interleukin 32)
- ATF4 (activating transcription factor 4)
- RHBDF2 (rhomboid 5 homolog 2)
- CCND1 (cyclin D1)
- RBFOX1 (RNA binding fox-1 homolog 1)
- TPI1 (triosephosphate isomerase 1)
- DTNA (dystrobrevin alpha)
- DENND2A (DENN domain containing 2A)
- HSPA8 (heat shock protein family A (Hsp70) member 8)
- PGAM4 (phosphoglycerate mutase family member 4)
- GYS1 (glycogen synthase 1)

Decreased expression (100):
SOD2, FN1, NAMPT, PGK1, ITGB1, TRIO, DCBLD2, HIF1A, STAT1, EDIL3, FRMD4A, MYOF, UGCG, FNDC3B, VCL, LDHA, SPAG9, NAV2, PHLDB2, TMSB10, SPARC, WTAP, OGA, HNRNPA2B1, SBF2,
RB1CC1, RPS24, RTN4, ANXA2, TSC22D2, SCD, ZNF292, RIGI, KDM3A, ELL2, PARP14, NT5C2, TPM4, MARCKS, ZFAND3, KLF6, RBM39, MYH9, USP9X, PDE10A, MX1, CADM1, TENT5A, IFIT3, TPT1,
PNRC1, UBE2H, RPL23, RNF213, DEK, FOXO3, ERO1A, YWHAZ, TUBB, TMEM123, MORF4L2, THBS1, KLF7, AFDN, AHNAK, MARCHF6, ACSL4, DENND5A, JMJD1C, KYNU, P4HA2, LCORL, DST, CLIC4, ICAM1,
IER3, AGTPBP1, PIK3C2A, NABP1, PJA2, ACTG1, TXNRD1, RPL35A, EXT1, WSB1, RPS4X, EIF2AK2, PALLD, LOC112694756, IFI16, ANLN, ACTN1, SP100, FRMD5, QKI, ARPC2, TPM1, BRWD3, UBC, PTPN12

Set: Idarubicin (hydrochloride)_SNU-423
Idarubicin (hydrochloride) perturbation in SNU-423 cell line (Tahoe Therapeutics)
